Gene list: Aging-Exacerbated Demyelinating Microglia-Derived Alleviation GSE129000 2
Species: Mus musculus
Database: Enrichr library RNAseq Automatic GEO Signatures Mouse
Study: GSE129000
Set type: genes differentially expressed between conditions of a GEO RNA-seq study

Up-regulated or higher (250):
Abca1 Actr3 Adam17 Adam8 Adcy7 Adgre1 Alox5ap Anpep Anxa2 Anxa3 Anxa4 Ap3s1 Apobec3 Apoc2 Arg1 Arhgap19 Arhgdib Arl4c Arpc1b Asah1 Atf3 Atp13a3 Atp6v0e B2m Blnk
Btg1 Bub1b C1qb C3ar1 Calu Capg Casp7 Ccl6 Ccna2 Ccnb1 Cd22 Cd300a Cd48 Cd53 Cd68 Cd84 Cd9 Cd93 Cdk1 Cdk6 Cdkn2c Cebpa Ckap2l Clec4d Cmtm3
Col12a1 Col3a1 Colgalt1 Coro1c Csf1r Cstb Ctsa Ctsb Ctsc Ctsd Ctsh Ctsl Ctss Ctsz Cybb Cyfip1 Cyp1b1 Dbf4 Dhrs3 Dlgap5 Dock2 Dock8 Dtl Ect2 Edem1
Efhd2 Eif1a Emp1 Emp3 F13a1 Fabp4 Fam111a Fblim1 Fbln2 Fcer1g Fcgr2b Fcgr3 Fcrl2 Fli1 Flna Fn1 Fnip2 Foxm1 Frrs1 Ftl1 Fxyd5 Galns Gcnt1 Gcnt2 Ggta1
Gla Gns Golm1 Grn Gusb H2-D1 Hacd4 Havcr2 Hcls1 Hexa Hexb Hk2 Hmgb2 Hmmr Ifi30 Igf1 Il13ra1 Iqgap1 Irf8 Itga5 Itga6 Itgb1 Kif11 Kif20a Mpp1
Kpna2 Lair1 Laptm5 Lasp1 Lcp2 Ldha Lhfpl2 Lilrb4b Lipa Lmnb1 Lmo2 Lpl Lrp1 Ly86 Ly9 Lyn Lyz2 Mafb Man2a1 Marcks Mcl1 Mdfic Mef2c Mertk Mfsd1
Mki67 Mknk2 Mmp27 Mob1a Mpeg1 Ms4a6c Ms4a6d Msn Msr1 Psap Mtpn Myo1f Myof Ncaph Ncf2 Nckap1l Npl Nrp1 Nuf2 Nusap1 Osbpl8 Pabpc1 Pacc1 Palld Pbk
Pclaf Pdia3 Pik3cg Pik3r5 Pira2 Pla2g15 Plcg2 Plek Plekhf2 Plin2 Plxnc1 Plxnd1 Ppp1r14b Prc1 Ptbp1 Ptbp3 Ptpn6 Ptprc Rab32 Rab7b Rab8b Rac2 Racgap1 Raet1d Rbm47
Rnase4 Rnf128 Rnf149 Rrm2 S100a11 S1pr2 Samsn1 Cd36 Scpep1 Sdcbp Sla Septin11 Serpina3n Sgpl1 Spp1 Shisa5 Sirpb1c Slc15a3 Slc25a24 Slc37a2 Slc7a7 Lat2 Smc2 Soat1 Srgn
Stab1 Stom Tent5c Tgfb1 Tgfbi Tgfbr2 Tgif1 Themis2 Tlr13 Tlr7 Tm4sf1 Tmpo Tnc Tnfaip8 Tnfrsf1b Top2a Lcp1 Tpm4 Tpx2 Tuba1c Tubb6 Ugt1a7c Uhrf1 Vim Wfdc17

Down-regulated or lower (250):
Ablim2, Adam11, Adcyap1r1, Adora1, Agt, Aif1l, Aldoc, Ank2, Anln, Arsg, Art3, Aspa, Atp1a2, Atp8a1, B3galt5, Brsk2, C3, Ca14, Ca2, Cabp7, Cacna2d3, Cacng2, Caln1, Camk2n1, Camkk1,
Camta1, Cbx7, Cdc37l1, Cdh12, Cdip1, Cep97, Chat, Chdh, Chic1, Chodl, Ckb, Ckmt1, Cldn10, Clgn, Clmn, Cmtm5, Cpeb3, Cplx1, Cpne6, Cpox, Crebl2, Crebrf, Cryab, Csrp1, Ctxnd1,
Cyp27a1, D16Ertd472e, Dennd11, Dffa, Dip2a, Dnaaf9, Dnajc27, Dnajc6, Dnm3, Dusp15, Edil3, Efcab14, Efnb3, Elmod1, Eml1, Enpp2, Epb41l3, Epdr1, Ephb1, Epn2, Ermn, Etnppl, Etv1, Faah, Fads2b,
Fads6, Faim2, Fam131b, Fam171b, Fgf1, Fgfr2, Fhl1, Fth1, Fxr2, Rufy3, Gab1, Gabrg2, Gjb1, Glul, Gnai1, Gpr37, Gprc5b, Gstm7, Hhip, Higd1a, Hopx, Hoxd8, Hspa12a, Id4, Itih3,
Jph4, Kcna6, Kcnab1, Kcng4, Kcnj10, Kcnj14, Kcnk3, Kcnn2, Kctd3, Kctd4, Kif1b, Kif5a, Kif5c, Lgi1, Lpar1, Lrrc1, Lrrc49, Fez1, Map1a, Map7, Mapk10, Mapk8ip2, Mapre2, Mapt, Mcf2l,
Mob3b, Mobp, Mog, Pfn2, Mturn, Mtus1, Mtx3, Myo6, Nap1l5, Ncs1, Ndrg1, Ndrg2, Ndrg4, Nefl, Nell1, Nkain2, Nkain4, Cnp, Nqo1, Nrip3, Ntsr2, Osbpl1a, Otud7b, Pacsin3, Pak5,
Paqr6, Pard3, Parm1, Pcp4l1, Pcsk2, Pdgfd, Pdk2, Pex5l, Phactr1, Phlpp1, Pigh, Pink1, Pip4k2a, Pak1, Plaat3, Plekhb1, Plekhm2, Plp1, Pls1, Ppp1r1b, Ppp2r2b, Ppp2r2c, Mbp, Prickle2, Prr5l,
Psd2, Ptpdc1, Ptprd, Pygb, Rab11fip4, Rab37, Rap1gds1, Rapgef5, Rasgef1a, Rcan2, Rcbtb1, Rcn2, Reep1, Rgs4, Rida, Rnf13, Rph3a, Rspo2, Rtn3, S100b, Sap18, Sccpdh, Scd2, Scn4b, Sema6d,
Septin8, Serpinb1a, Serpind1, Serpini1, Sgip1, Sgpp2, Shisa4, Shisa8, Slain1, Slc12a5, Slc15a2, Slc1a2, Slc1a3, Slc24a2, Slc25a27, Slc38a6, Slc48a1, Slc5a7, Slc6a1, Slc7a14, Smco3, Snn, Snph, Snrpn, Sparcl1,
Spart, Spock1, Spock3, Stk39, Stxbp6, Sv2a, Sv2b, Syt7, Tagln3, Thrb, Tmcc2, Tmeff1, Tmem255a, Tmem278, Tmem63a, Tom1l2, Tprkb, Tspyl4, Ttll7, Ttyh1, Tyro3, Unc13c, Unc80, Zcchc18, Zcchc24
